Organism: Homo sapiens
Source: Enrichr library LINCS L1000 Chem Pert
Set type: genes differentially expressed after treatment with a drug or compound
Resource: https://clue.io/

Up-regulated or higher (46):
ABCE1, ABI2, ADRA1A, AGRN, ARAP2, AZGP1P1, BIRC3, CACFD1, CAMK2G, CAPZA2, CASP8, CBFA2T2, CBLL1, CCNC, CDC14A, CENPN, CHD3, CIB2, CNOT3, CNOT8, DCAF11, DCAF8, DEXI, DHRS7, DNAI2,
DSP, EDA, ELK4, EPHA7, GRK4, HEBP1, HUS1, IFT81, IL16, ITGA2B, KIR3DL1, LARP4, NALF2, NMT1, OLFML2B, PKIG, PRB1, REX1BD, ZNHIT1, ZPBP, ZRSR2

Down-regulated or lower (34):
ADAR, ADCK2, AGL, AHCYL2, ALDH3A1, APBB2, ARMH3, ASS1, ATP2B1, BAIAP3, BBIP1, BCAT2, CACNA1I, CAPNS1, CCDC81, CCKBR, CD164, CD68, CDK10, EID1, EPHA3, HTRA1, ITIH3, ITPR1, LDOC1,
LYST, MOK, NEUROD6, PAGR1, PTPN1, PTPRF, STAMBP, TAF7L, TAPBPL

Set: CPC019 HA1E 6H-BRD-K91677732-10.0
